Organism: Homo sapiens
Source: Enrichr library Proteomics Drug Atlas 2023
Set type: proteins whose abundance changes after treatment with a compound
Resource: https://www.nature.com/articles/s41587-022-01539-0

Up-regulated or higher (145):
- ALAS1 (5'-aminolevulinate synthase 1)
- E2F7 (E2F transcription factor 7)
- TMUB1 (transmembrane and ubiquitin like domain containing 1)
- RNF146 (ring finger protein 146)
- CFAP58 (cilia and flagella associated protein 58)
- TIGAR (TP53 induced glycolysis regulatory phosphatase)
- TTC14 (tetratricopeptide repeat domain 14)
- TMEM128 (transmembrane protein 128)
- ZKSCAN1 (zinc finger with KRAB and SCAN domains 1)
- NR1D2 (nuclear receptor subfamily 1 group D member 2)
- GPATCH3 (G-patch domain containing 3)
- SLC30A1 (solute carrier family 30 member 1)
- SPPL2B (signal peptide peptidase like 2B)
- PHLDA3 (pleckstrin homology like domain family A member 3)
- EAF1 (ELL associated factor 1)
- SLC27A3 (solute carrier family 27 member 3)
- IGFBP3 (insulin like growth factor binding protein 3)
- PLD6 (phospholipase D family member 6)
- MAPK8IP3 (mitogen-activated protein kinase 8 interacting protein 3)
- UBE3B (ubiquitin protein ligase E3B)
- FBXW5 (F-box and WD repeat domain containing 5)
- TIMP3 (TIMP metallopeptidase inhibitor 3)
- ZNF624 (zinc finger protein 624)
- EPB41L1 (erythrocyte membrane protein band 4.1 like 1)
- TLCD3A (TLC domain containing 3A)
- PLD3 (phospholipase D family member 3)
- ENTPD2 (ectonucleoside triphosphate diphosphohydrolase 2)
- RAB25 (RAB25, member RAS oncogene family)
- TP53 (tumor protein p53)
- SETD6 (SET domain containing 6, protein lysine methyltransferase)
- PRR14 (proline rich 14)
- RUBCN (rubicon autophagy regulator)
- MTG2 (mitochondrial ribosome associated GTPase 2)
- COASY (Coenzyme A synthase)
- MRM2 (mitochondrial rRNA methyltransferase 2)
- CDKN1A (cyclin dependent kinase inhibitor 1A)
- FDXR (ferredoxin reductase)
- PML (PML nuclear body scaffold)
- CDC37 (cell division cycle 37, HSP90 cochaperone)
- F13A1 (coagulation factor XIII A chain)
- ARVCF (ARVCF delta catenin family member)
- PTPRB (protein tyrosine phosphatase receptor type B)
- NGRN (neugrin, neurite outgrowth associated)
- F2 (coagulation factor II, thrombin)
- SAXO6 (stabilizer of axonemal microtubules 6)
- WDR81 (WD repeat domain 81)
- PPP2R3C (protein phosphatase 2 regulatory subunit B''gamma)
- SESN2 (sestrin 2)
- CCDC158 (coiled-coil domain containing 158)
- NAXD (NAD(P)HX dehydratase)
- WDR53 (WD repeat domain 53)
- RBBP6 (RB binding protein 6, ubiquitin ligase)
- OPLAH (5-oxoprolinase, ATP-hydrolysing)
- BTBD3 (BTB domain containing 3)
- PRG4 (proteoglycan 4)
- LAMP1 (lysosome associated membrane protein 1)
- CLK1 (CDC like kinase 1)
- YRDC (yrdC N6-threonylcarbamoyltransferase domain containing)
- TUSC2 (tumor suppressor 2, mitochondrial calcium regulator)
- FBXL8 (F-box and leucine rich repeat protein 8)
- PGBD2 (piggyBac transposable element derived 2)
- ZNF296 (zinc finger protein 296)
- MLYCD (malonyl-CoA decarboxylase)
- SGSH (N-sulfoglucosamine sulfohydrolase)
- KMT2C (lysine methyltransferase 2C)
- ICAM5 (intercellular adhesion molecule 5)
- FBXL6 (F-box and leucine rich repeat protein 6)
- EEF2KMT (eukaryotic elongation factor 2 lysine methyltransferase)
- CCDC66 (coiled-coil domain containing 66)
- SLC4A11 (solute carrier family 4 member 11)
- DPP7 (dipeptidyl peptidase 7)
- GAS6 (growth arrest specific 6)
- TMED3 (transmembrane p24 trafficking protein 3)
- SRA1 (steroid receptor RNA activator 1)
- MAP4 (microtubule associated protein 4)
- ZNF629 (zinc finger protein 629)
- WDR90 (WD repeat domain 90)
- PER1 (period circadian regulator 1)
- SERPINB5 (serpin family B member 5)
- WHR1 (winged helix repair factor 1)
- RWDD2B (RWD domain containing 2B)
- RHOD (ras homolog family member D)
- TNFRSF10B (TNF receptor superfamily member 10b)
- IGFBP5 (insulin like growth factor binding protein 5)
- GUCD1 (guanylyl cyclase domain containing 1)
- CDCA5 (cell division cycle associated 5)
- TTC13 (tetratricopeptide repeat domain 13)
- SIRT7 (sirtuin 7)
- POLR1D (RNA polymerase I and III subunit D)
- IKBIP (IKBKB interacting protein)
- ATF3 (activating transcription factor 3)
- AREG (amphiregulin)
- CDK9 (cyclin dependent kinase 9)
- DALRD3 (DALR anticodon binding domain containing 3)
- KLHL17 (kelch like family member 17)
- NTSR1 (neurotensin receptor 1)
- VTN (vitronectin)
- PER2 (period circadian regulator 2)
- GDF15 (growth differentiation factor 15)
- TST (thiosulfate sulfurtransferase)
- COL14A1 (collagen type XIV alpha 1 chain)
- NDOR1 (NADPH dependent diflavin oxidoreductase 1)
- MIB2 (MIB E3 ubiquitin protein ligase 2)
- NME3 (NME/NM23 nucleoside diphosphate kinase 3)
- SETD5 (SET domain containing 5)
- CES2 (carboxylesterase 2)
- EPHA2 (EPH receptor A2)
- CLK4 (CDC like kinase 4)
- TYMP (thymidine phosphorylase)
- AXIN2 (axin 2)
- BRD9 (bromodomain containing 9)
- NR4A2 (nuclear receptor subfamily 4 group A member 2)
- COMTD1 (catechol-O-methyltransferase domain containing 1)
- KMT2B (lysine methyltransferase 2B)
- SLC25A37 (solute carrier family 25 member 37)
- MDM2 (MDM2 proto-oncogene)
- ZNF276 (zinc finger protein 276)
- PES1 (pescadillo ribosomal biogenesis factor 1)
- SBNO2 (strawberry notch homolog 2)
- HBA1 (hemoglobin subunit alpha 1)
- RNASE4 (ribonuclease A family member 4)
- F5 (coagulation factor V)
- MBLAC2 (metallo-beta-lactamase domain containing 2)
- JAG1 (jagged canonical Notch ligand 1)
- IRS2 (insulin receptor substrate 2)
- ISYNA1 (inositol-3-phosphate synthase 1)
- NPDC1 (neural proliferation, differentiation and control 1)
- C1QTNF3 (C1q and TNF related 3)
- FRMD8 (FERM domain containing 8)
- CLK3 (CDC like kinase 3)
- SYTL1 (synaptotagmin like 1)
- TNPO2 (transportin 2)
- PCSK6 (proprotein convertase subtilisin/kexin type 6)
- TNFRSF10D (TNF receptor superfamily member 10d)
- NRXN3 (neurexin 3)
- CRY2 (cryptochrome circadian regulator 2)
- BLOC1S2 (biogenesis of lysosomal organelles complex 1 subunit 2)
- MSX1 (msh homeobox 1)
- LARGE2 (LARGE xylosyl- and glucuronyltransferase 2)
- CCNT1 (cyclin T1)
- MYH3 (myosin heavy chain 3)
- XPC (XPC complex subunit, DNA damage recognition and repair factor)
- ITPRIP (inositol 1,4,5-trisphosphate receptor interacting protein)
- ECHDC3 (enoyl-CoA hydratase domain containing 3)
- CCNT2 (cyclin T2)

Down-regulated or lower (143):
ADGRF1 AEBP2 AKAP12 APOL2 ARHGAP19 ASPM ATAD5 ATXN2 ATXN7L3B BBX BRCA1 BRIP1 BSDC1 CCDC138 CCDC14 CCNB2 CCNF CCPG1 CDC25B CDC25C CDC6 CDCA7 CDKN3 CENPM CEP55
CEP97 CHEK1 CREBZF CYP24A1 DAAM1 DIAPH3 DNA2 DONSON ELF2 ESCO2 EXO1 FAM111B FAR2 FBXL3 FCHSD2 FRRS1 GAS2L3 GPSM2 GRB7 HAS3 HAUS7 HELLS HMGCR HMGCS1 HNRNPA1
HOXA9 ID1 IFT22 IRF2 IVNS1ABP JPT1 KIAA0586 KIF1B KIF20A KIF20B KLHL13 KNL1 KNSTRN LCORL LYSMD3 LZTS1 MAFF MAGEF1 MAP3K6 MCM8 MDM4 MEF2A MKLN1 MT2A N4BP2L2
NABP1 NDC80 NECTIN3 NES NOTCH3 NUF2 NUSAP1 ODC1 PHLPP1 PHLPP2 POLQ PRELID1 PRKCH PRR3 PSRC1 PTTG1 PXMP4 RAD51 RAD51AP1 RALGPS2 RCAN3 REXO5 RGS3 RHOBTB3 RNF115
RNF187 RRM2 RTL8C RTN4R SAPCD2 SASH1 SCARA3 SGSM1 SHROOM1 SLC2A3 SNX10 SPAG5 STIL STK17B SYDE1 SYTL3 SYTL4 TBC1D31 TCF12 TIMP2 TMUB2 TOX2 TRERF1 TTC31 TTK
TTLL5 TULP4 TWSG1 UBE2J1 VPS13B VWA1 ZBTB33 ZCCHC2 ZFP37 ZGRF1 ZKSCAN8 ZMYND19 ZNF100 ZNF584 ZNF776 ZNF799 ZNF814 ZRANB1

Set: BAY 61-3606
